CPC004 HEPG2 6H-ipratropium bromide-10.0
Homo sapiens, Enrichr library LINCS L1000 Chem Pert

Set type: genes differentially expressed after treatment with a drug or compound
Resource: https://clue.io/

Up-regulated or higher (56):
- ABI2 (abl interactor 2)
- ACLY (ATP citrate lyase)
- ADRA1A (adrenoceptor alpha 1A)
- AHCYL2 (adenosylhomocysteinase like 2)
- AKAP13 (A-kinase anchoring protein 13)
- ARID4B (AT-rich interaction domain 4B)
- ATN1 (atrophin 1)
- BET1 (Bet1 golgi vesicular membrane trafficking protein)
- BRAP (BRCA1 associated protein)
- CAPZA2 (capping actin protein of muscle Z-line subunit alpha 2)
- CCNB2 (cyclin B2)
- COCH (cochlin)
- DTNA (dystrobrevin alpha)
- DTX2 (deltex E3 ubiquitin ligase 2)
- EIF1AX (eukaryotic translation initiation factor 1A X-linked)
- ESR1 (estrogen receptor 1)
- EXOG (exo/endonuclease G)
- GAS2 (growth arrest specific 2)
- HAVCR1 (hepatitis A virus cellular receptor 1)
- HSPG2 (heparan sulfate proteoglycan 2)
- HTR5A (5-hydroxytryptamine receptor 5A)
- HUS1 (HUS1 checkpoint clamp component)
- IGHM (immunoglobulin heavy constant mu)
- IL16 (interleukin 16)
- IQCH (IQ motif containing H)
- IQSEC3 (IQ motif and Sec7 domain ArfGEF 3)
- ITCH (itchy E3 ubiquitin protein ligase)
- KIRREL1 (kirre like nephrin family adhesion molecule 1)
- LRP3 (LDL receptor related protein 3)
- MTERF3 (mitochondrial transcription termination factor 3)
- MYO1F (myosin IF)
- NBR1 (NBR1 autophagy cargo receptor)
- NCR3 (natural cytotoxicity triggering receptor 3)
- NEU2 (neuraminidase 2)
- NFX1 (nuclear transcription factor, X-box binding 1)
- NQO2 (N-ribosyldihydronicotinamide:quinone dehydrogenase 2)
- PATJ (PATJ crumbs cell polarity complex component)
- PCMT1 (protein-L-isoaspartate (D-aspartate) O-methyltransferase)
- PLSCR2 (phospholipid scramblase 2)
- PRPF18 (pre-mRNA processing factor 18)
- RNASEH2A (ribonuclease H2 subunit A)
- SLC29A1 (solute carrier family 29 member 1 (Augustine blood group))
- SLC30A10 (solute carrier family 30 member 10)
- SLC38A6 (solute carrier family 38 member 6)
- TBC1D1 (TBC1 domain family member 1)
- TCTA (T cell leukemia translocation altered)
- TGFB2 (transforming growth factor beta 2)
- TICAM1 (TIR domain containing adaptor molecule 1)
- ZFAND5 (zinc finger AN1-type containing 5)
- ZNF783 (zinc finger protein 783)
- ZNF787 (zinc finger protein 787)
- ZNHIT2 (zinc finger HIT-type containing 2)
- ZNHIT3 (zinc finger HIT-type containing 3)
- ZNHIT6 (zinc finger HIT-type containing 6)
- ZWINT (ZW10 interacting kinetochore protein)
- ZXDB (zinc finger X-linked duplicated B)

Down-regulated or lower (51):
- ACO2 (aconitase 2)
- AP3S2 (adaptor related protein complex 3 subunit sigma 2)
- APLNR (apelin receptor)
- APOC4 (apolipoprotein C4)
- APOD (apolipoprotein D)
- APOE (apolipoprotein E)
- ARPP19 (cAMP regulated phosphoprotein 19)
- ASAP3 (ArfGAP with SH3 domain, ankyrin repeat and PH domain 3)
- ASGR2 (asialoglycoprotein receptor 2)
- ASH1L (ASH1 like histone lysine methyltransferase)
- BCLAF1 (BCL2 associated transcription factor 1)
- BOLA1 (bolA family member 1)
- BRCA2 (BRCA2 DNA repair associated)
- CCL18 (C-C motif chemokine ligand 18)
- CD7 (CD7 molecule)
- CPSF7 (cleavage and polyadenylation specific factor 7)
- DDB2 (damage specific DNA binding protein 2)
- DHRS12 (dehydrogenase/reductase 12)
- DNAJC9 (DnaJ heat shock protein family (Hsp40) member C9)
- ENSA (endosulfine alpha)
- EPAS1 (endothelial PAS domain protein 1)
- EPS8 (EGFR pathway substrate 8, signaling adaptor)
- FOS (Fos proto-oncogene, AP-1 transcription factor subunit)
- GAR1 (GAR1 ribonucleoprotein)
- GATA3 (GATA binding protein 3)
- GTF2E2 (general transcription factor IIE subunit 2)
- HECA (HECA ribonucleoprotein granule regulator)
- HYOU1 (hypoxia up-regulated 1)
- IGFBP1 (insulin like growth factor binding protein 1)
- ITGB3 (integrin subunit beta 3)
- ITSN1 (intersectin 1)
- MIR9-1HG (MIR9-1 host gene)
- MYC (MYC proto-oncogene, bHLH transcription factor)
- NOP14-AS1 (NOP14 antisense RNA 1)
- NPBWR2 (neuropeptides B and W receptor 2)
- NPM1 (nucleophosmin 1)
- NR2F6 (nuclear receptor subfamily 2 group F member 6)
- OSER1 (oxidative stress responsive serine rich 1)
- PMP22 (peripheral myelin protein 22)
- PMPCA (peptidase, mitochondrial processing subunit alpha)
- PNLIPRP2 (pancreatic lipase related protein 2 (gene/pseudogene))
- PRB1 (proline rich protein BstNI subfamily 1)
- RAB27A (RAB27A, member RAS oncogene family)
- RARB (retinoic acid receptor beta)
- SEC22B (SEC22 homolog B, vesicle trafficking protein)
- ST3GAL6 (ST3 beta-galactoside alpha-2,3-sialyltransferase 6)
- TMEM259 (transmembrane protein 259)
- ZNF821 (zinc finger protein 821)
- ZNF83 (zinc finger protein 83)
- ZNF862 (zinc finger protein 862)
- ZNF91 (zinc finger protein 91)
